Set: CPC008 VCAP 6H-ncgc00182382-01-10.0
Species: Homo sapiens
Database: Enrichr library LINCS L1000 Chem Pert
Set type: genes differentially expressed after treatment with a drug or compound
Resource: https://clue.io/

Up-regulated or higher (62):
POLD4, COL11A2, DICER1, ANKRD12, CRY2, CEP97, CD81, RPAP1, ABCA4, PTK2B, EPB41L1, FH, CENPC, CYLD, FOXC2, KCND3, ACRV1, ERGIC3, HSP90B1, AMT, LYRM1, ITGA2, AKAP9, HADHA, AASS,
CANT1, ABCA1, RAB27A, PLCE1, GTF2E2, HOXD9, ABAT, AMZ2, CDHR1, ERLIN1, BNC2, EP300, APOE, SYNGR3, TMEM258, CLN3, NREP, KLHL21, P4HTM, HSPH1, DTL, NOC2L, EML3, PPCDC, CAPRIN1,
METTL4, LOXL1, LOC100170939, BSPRY, APBB2, IGHM, CACNA1I, ALDOB, MELK, CRTC3, CASKIN2, ZNF586

Down-regulated or lower (35):
CMPK1 NALF2 CD24 CDC42BPA GABBR1 L1CAM ZNHIT1 CPA2 NRCAM ZSCAN16 KCNJ16 ZNRF4 CLINT1 IGFBP1 ZNF84 ZNF839 ZZEF1 ZP2 CLIC4 GMDS TNPO2 CD63 RAB3GAP2 ZPBP ZYX
POLR1HASP DECR2 MAPKAPK2 ZNF93 RAI14 ZRSR2 PIP4K2A ZSCAN12 COX7C CENPS
